# Edoxaban (tosylate monohydrate)_HT-29

Organism: Homo sapiens
Source: Harmonizome dataset Tahoe Therapeutics Tahoe 100M Perturbation Atlas
Set type: drug perturbation
Association: gene-drug perturbation associations by differential expression of gene following drug perturbation
Measurement: gene expression by RNA-seq

Edoxaban (tosylate monohydrate) perturbation in HT-29 cell line (Tahoe Therapeutics)

Increased expression (100):
- NDRG1 (N-myc downstream regulated 1)
- PLEC (plectin)
- GCLC (glutamate-cysteine ligase catalytic subunit)
- PPP1R15A (protein phosphatase 1 regulatory subunit 15A)
- MYH9 (myosin heavy chain 9)
- RPL3 (ribosomal protein L3)
- SLC2A1 (solute carrier family 2 member 1)
- CALR (calreticulin)
- SRRM2 (serine/arginine repetitive matrix 2)
- NIBAN2 (niban apoptosis regulator 2)
- NUMA1 (nuclear mitotic apparatus protein 1)
- HYOU1 (hypoxia up-regulated 1)
- RAB6A (RAB6A, member RAS oncogene family)
- RNF145 (ring finger protein 145)
- CNOT12 (CCR4-NOT transcription complex subunit 12)
- ESRP1 (epithelial splicing regulatory protein 1)
- GANAB (glucosidase II alpha subunit)
- SUPT5H (SPT5 homolog, DSIF elongation factor subunit)
- RNF43 (ring finger protein 43)
- MYO18A (myosin XVIIIA)
- NFE2L1 (NFE2 like bZIP transcription factor 1)
- EPS8L1 (EPS8 signaling adaptor L1)
- ARGLU1 (arginine and glutamate rich 1)
- FAM13A (family with sequence similarity 13 member A)
- PNISR (PNN interacting serine and arginine rich protein)
- KRT8 (keratin 8)
- XPOT (exportin for tRNA)
- PCCA (propionyl-CoA carboxylase subunit alpha)
- MLPH (melanophilin)
- TNS4 (tensin 4)
- FLNA (filamin A)
- FBXO42 (F-box protein 42)
- NUP58 (nucleoporin 58)
- MKRN1 (makorin ring finger protein 1)
- ITPR3 (inositol 1,4,5-trisphosphate receptor type 3)
- SREK1 (splicing regulatory glutamic acid and lysine rich protein 1)
- ANKRD10 (ankyrin repeat domain 10)
- ADAM17 (ADAM metallopeptidase domain 17)
- LENG8 (leukocyte receptor cluster member 8)
- TMEM41B (transmembrane protein 41B)
- TNRC18 (trinucleotide repeat containing 18)
- ARFGAP1 (ARF GTPase activating protein 1)
- KDM3A (lysine demethylase 3A)
- GFPT1 (glutamine--fructose-6-phosphate transaminase 1)
- ZMYM2 (zinc finger MYM-type containing 2)
- HOXB6 (homeobox B6)
- RAD23B (RAD23 nucleotide excision repair protein B)
- ARAP1 (ArfGAP with RhoGAP domain, ankyrin repeat and PH domain 1)
- PTPRF (protein tyrosine phosphatase receptor type F)
- HNRNPU (heterogeneous nuclear ribonucleoprotein U)
- HNRNPD (heterogeneous nuclear ribonucleoprotein D)
- INSIG2 (insulin induced gene 2)
- MNMIP1 (manchette microtubule inner protein 1)
- SUPT6H (SPT6 homolog, histone chaperone and transcription elongation factor)
- LAMA5 (laminin subunit alpha 5)
- KLC1 (kinesin light chain 1)
- USPL1 (ubiquitin specific peptidase like 1)
- BACE2 (beta-secretase 2)
- TNS1 (tensin 1)
- ARHGEF2 (Rho/Rac guanine nucleotide exchange factor 2)
- ITGB4 (integrin subunit beta 4)
- VASP (vasodilator stimulated phosphoprotein)
- C1D (C1D nuclear receptor corepressor)
- SEMA3B (semaphorin 3B)
- TSPYL2 (TSPY like 2)
- GRB10 (growth factor receptor bound protein 10)
- MIDEAS (mitotic deacetylase associated SANT domain protein)
- PAWR (pro-apoptotic WT1 regulator)
- GOLPH3 (golgi phosphoprotein 3)
- LPCAT1 (lysophosphatidylcholine acyltransferase 1)
- SND1 (staphylococcal nuclease and tudor domain containing 1)
- CCNY (cyclin Y)
- CAMTA1 (calmodulin binding transcription activator 1)
- SRPRA (SRP receptor subunit alpha)
- STT3A (STT3 oligosaccharyltransferase complex catalytic subunit A)
- CPSF6 (cleavage and polyadenylation specific factor 6)
- HOXB3 (homeobox B3)
- PDIA6 (protein disulfide isomerase family A member 6)
- CEP250 (centrosomal protein 250)
- HNRNPA2B1 (heterogeneous nuclear ribonucleoprotein A2/B1)
- HOXA3 (homeobox A3)
- YPEL2 (yippee like 2)
- CYTH2 (cytohesin 2)
- SYNCRIP (synaptotagmin binding cytoplasmic RNA interacting protein)
- POFUT4 (protein O-fucosyltransferase 4)
- GOLGA3 (golgin A3)
- KPNA1 (karyopherin subunit alpha 1)
- HNRNPL (heterogeneous nuclear ribonucleoprotein L)
- BRD9 (bromodomain containing 9)
- MARCHF6 (membrane associated ring-CH-type finger 6)
- EWSR1 (EWS RNA binding protein 1)
- RBM26 (RNA binding motif protein 26)
- HNRNPH1 (heterogeneous nuclear ribonucleoprotein H1)
- PLXNB2 (plexin B2)
- PFKP (phosphofructokinase, platelet)
- SAFB2 (scaffold attachment factor B2)
- ARHGEF10L (Rho guanine nucleotide exchange factor 10 like)
- MANF (mesencephalic astrocyte derived neurotrophic factor)
- GRAMD1B (GRAM domain containing 1B)
- PPP3R1 (protein phosphatase 3 regulatory subunit B, alpha)

Decreased expression (100):
- GAPDH (glyceraldehyde-3-phosphate dehydrogenase)
- EXT1 (exostosin glycosyltransferase 1)
- TJP1 (tight junction protein 1)
- RPS6 (ribosomal protein S6)
- TNFRSF21 (TNF receptor superfamily member 21)
- LMO7 (LIM domain 7)
- KRT20 (keratin 20)
- TPT1 (tumor protein, translationally-controlled 1)
- ZSWIM6 (zinc finger SWIM-type containing 6)
- MYH14 (myosin heavy chain 14)
- CD55 (CD55 molecule (Cromer blood group))
- CYP3A5 (cytochrome P450 family 3 subfamily A member 5)
- FTL (ferritin light chain)
- ADARB1 (adenosine deaminase RNA specific B1)
- MYO1E (myosin IE)
- SMAD3 (SMAD family member 3)
- SAMD12 (sterile alpha motif domain containing 12)
- ATP1B1 (ATPase Na+/K+ transporting subunit beta 1)
- ANXA2 (annexin A2)
- EGR1 (early growth response 1)
- RPLP1 (ribosomal protein lateral stalk subunit P1)
- ERRFI1 (ERBB receptor feedback inhibitor 1)
- EPS8 (EGFR pathway substrate 8, signaling adaptor)
- LAMA4 (laminin subunit alpha 4)
- PTMA (prothymosin alpha)
- EZR (ezrin)
- RPS8 (ribosomal protein S8)
- LDHA (lactate dehydrogenase A)
- TRIB1 (tribbles pseudokinase 1)
- LOC102724023 (glutamine amidotransferase class 1 domain containing 3B)
- VCL (vinculin)
- GMDS (GDP-mannose 4,6-dehydratase)
- MBNL1 (muscleblind like splicing regulator 1)
- INTS6 (integrator complex subunit 6)
- S100A10 (S100 calcium binding protein A10)
- PDLIM5 (PDZ and LIM domain 5)
- ABTB2 (ankyrin repeat and BTB domain containing 2)
- FOSB (FosB proto-oncogene, AP-1 transcription factor subunit)
- RPS24 (ribosomal protein S24)
- AREG (amphiregulin)
- SLC12A2 (solute carrier family 12 member 2)
- EIF4G2 (eukaryotic translation initiation factor 4 gamma 2)
- NCEH1 (neutral cholesterol ester hydrolase 1)
- RPS2 (ribosomal protein S2)
- RPS19 (ribosomal protein S19)
- SERPINA1 (serpin family A member 1)
- RAB7A (RAB7A, member RAS oncogene family)
- RPLP0 (ribosomal protein lateral stalk subunit P0)
- PTPRK (protein tyrosine phosphatase receptor type K)
- ZBTB20 (zinc finger and BTB domain containing 20)
- RPL7 (ribosomal protein L7)
- PTK2 (protein tyrosine kinase 2)
- ITPKC (inositol-trisphosphate 3-kinase C)
- TMEM123 (transmembrane protein 123)
- RND3 (Rho family GTPase 3)
- PITPNC1 (phosphatidylinositol transfer protein cytoplasmic 1)
- ARHGAP32 (Rho GTPase activating protein 32)
- TMEM65 (transmembrane protein 65)
- ASPH (aspartate beta-hydroxylase)
- FRY (FRY microtubule binding protein)
- VMP1 (vacuole membrane protein 1)
- LIMA1 (LIM domain and actin binding 1)
- GCNT3 (glucosaminyl (N-acetyl) transferase 3, mucin type)
- RPL27A (ribosomal protein L27a)
- AHNAK (AHNAK nucleoprotein)
- HIVEP2 (HIVEP zinc finger 2)
- NFKBIZ (NFKB inhibitor zeta)
- PDZD8 (PDZ domain containing 8)
- ERN1 (endoplasmic reticulum to nucleus signaling 1)
- RPS16 (ribosomal protein S16)
- RPL28 (ribosomal protein L28)
- AGAP1 (ArfGAP with GTPase domain, ankyrin repeat and PH domain 1)
- POF1B (POF1B actin binding protein)
- IMMP2L (inner mitochondrial membrane peptidase subunit 2)
- RPS13 (ribosomal protein S13)
- RPLP2 (ribosomal protein lateral stalk subunit P2)
- SLC45A4 (solute carrier family 45 member 4)
- RPS11 (ribosomal protein S11)
- RPL11 (ribosomal protein L11)
- PPARD (peroxisome proliferator activated receptor delta)
- PDE4D (phosphodiesterase 4D)
- POTEF (POTE ankyrin domain family member F)
- SGMS2 (sphingomyelin synthase 2)
- ETV6 (ETS variant transcription factor 6)
- RPS3 (ribosomal protein S3)
- FTH1 (ferritin heavy chain 1)
- RPS12 (ribosomal protein S12)
- NPM1 (nucleophosmin 1)
- ARIH1 (ariadne RBR E3 ubiquitin protein ligase 1)
- FNDC3B (fibronectin type III domain containing 3B)
- RPS25 (ribosomal protein S25)
- UBC (ubiquitin C)
- TMSB10 (thymosin beta 10)
- BAIAP2L1 (BAR/IMD domain containing adaptor protein 2 like 1)
- KLF5 (KLF transcription factor 5)
- RPL12 (ribosomal protein L12)
- B2M (beta-2-microglobulin)
- RPL19 (ribosomal protein L19)
- NTN4 (netrin 4)
- RPL21 (ribosomal protein L21)
